# BRD-A13122391_16-HYDROXYTRIPTOLIDE_H1299_6.0_h_0.0799999982119_um

Organism: Homo sapiens
Source: Harmonizome dataset LINCS L1000 CMAP Signatures of Differentially Expressed Genes for Small Molecules
Set type: small molecule perturbation
Association: gene-small molecule associations by differential expression of gene following small molecule perturbation
Measurement: gene expression by L1000 assay

Increased expression (75):
- CYP1B1 (cytochrome P450 family 1 subfamily B member 1)
- SELENOP (selenoprotein P)
- CD24 (CD24 molecule)
- FGG (fibrinogen gamma chain)
- TSPAN8 (tetraspanin 8)
- DEPP1 (DEPP autophagy regulator 1)
- PLA2G2A (phospholipase A2 group IIA)
- TRIL (TLR4 interactor with leucine rich repeats)
- NCF4 (neutrophil cytosolic factor 4)
- COL3A1 (collagen type III alpha 1 chain)
- MYCBP (MYC binding protein)
- CD93 (CD93 molecule)
- 1060P11.3
- RARRES2 (retinoic acid receptor responder 2)
- SERPINA3 (serpin family A member 3)
- COLEC12 (collectin subfamily member 12)
- GNS (glucosamine (N-acetyl)-6-sulfatase)
- LTBP1 (latent transforming growth factor beta binding protein 1)
- NR2F1 (nuclear receptor subfamily 2 group F member 1)
- SFTPB (surfactant protein B)
- IL17RB (interleukin 17 receptor B)
- PRKAR2B (protein kinase cAMP-dependent type II regulatory subunit beta)
- MRPL13 (mitochondrial ribosomal protein L13)
- MYO1B (myosin IB)
- CEP15 (centrosomal protein 15)
- CXCL14 (C-X-C motif chemokine ligand 14)
- VSIG4 (V-set and immunoglobulin domain containing 4)
- TESC (tescalcin)
- OSBPL1A (oxysterol binding protein like 1A)
- BSG (basigin (Ok blood group))
- TAX1BP1 (Tax1 binding protein 1)
- TPSAB1 (tryptase alpha/beta 1)
- A2M (alpha-2-macroglobulin)
- GPNMB (glycoprotein nmb)
- CFI (complement factor I)
- COL5A1 (collagen type V alpha 1 chain)
- TSPAN1 (tetraspanin 1)
- RGS1 (regulator of G protein signaling 1)
- ANKRD10 (ankyrin repeat domain 10)
- TBC1D9 (TBC1 domain family member 9)
- TPSB2 (tryptase beta 2)
- PLCG2 (phospholipase C gamma 2)
- TNS1 (tensin 1)
- PECAM1 (platelet and endothelial cell adhesion molecule 1)
- SDC2 (syndecan 2)
- PLEKHM1 (pleckstrin homology and RUN domain containing M1)
- SNX13 (sorting nexin 13)
- RBP1 (retinol binding protein 1)
- BPHL (biphenyl hydrolase like)
- MECOM (MDS1 and EVI1 complex locus)
- MSMB (microseminoprotein beta)
- S100P (S100 calcium binding protein P)
- KCTD12 (potassium channel tetramerization domain containing 12)
- ANXA3 (annexin A3)
- CDH11 (cadherin 11)
- CA12 (carbonic anhydrase 12)
- HLA-DQA1 (major histocompatibility complex, class II, DQ alpha 1)
- AIF1 (allograft inflammatory factor 1)
- ZNF423 (zinc finger protein 423)
- ALOX5 (arachidonate 5-lipoxygenase)
- ASS1 (argininosuccinate synthase 1)
- FGFR3 (fibroblast growth factor receptor 3)
- CPE (carboxypeptidase E)
- PDZD2 (PDZ domain containing 2)
- CYP4B1 (cytochrome P450 family 4 subfamily B member 1)
- RNASE1 (ribonuclease A family member 1, pancreatic)
- TNFSF10 (TNF superfamily member 10)
- SCD (stearoyl-CoA desaturase)
- DAPK1 (death associated protein kinase 1)
- BACE2 (beta-secretase 2)
- TUBB2B (tubulin beta 2B class IIb)
- ACKR3 (atypical chemokine receptor 3)
- C1orf54 (chromosome 1 open reading frame 54)
- PXDN (peroxidasin)
- MTUS1 (microtubule associated scaffold protein 1)

Decreased expression (80):
TOB2 MAGEA3 DNAJA1 MAP2K3 S100A10 ABCA8 NET1 NECTIN3 MCL1 CAST ZFP36L2 POLG2 PRKCA ZBTB18 HMGCR TIPARP DUSP5 KLF10 IER5 PROM1 MAT2A PLA2G15 MAGEA6 LDLR SCGB2A1
HSPA8 FOSL1 TNFAIP3 SCYL3 S100A6 DNAJB1 DDIT4 DDIT3 NR4A3 MYC TAC1 PIK3R1 AMIGO2 EGR3 HSPA1A MSH6 RRS1 PLAUR IER2 ZNF586 MAGEA12 GRWD1 DKK1 LEFTY1 SPATA2
SCGB1D2 HOMER1 ID1 MSX1 FOXG1 ZBTB35 KLF9 PURA H2AX ADRB2 IL6R SLC38A2 EGR4 CNPY3 MAFF JMJD6 NFKBIA LOC100505650 CXCL8 TFPI2 SCGB2A2 TSC22D2 SLC14A1 TGFBI CCNF
CEBPB PLK1 RAP2B MAP2K6 HSPH1
